# GSE200352_10_v_6_pparg_mouse

Organism: Mus musculus (genes given as human orthologs)
Source: Harmonizome dataset RummaGEO Gene Perturbation Signatures
Set type: gene perturbation
Association: gene-gene perturbation associations by differential expression of genes across RNA-seq samples from NCBI GEO
Measurement: gene expression by RNA-seq

hf c liver gender male control mouse diet high fat (34 weeks) disease state steatosis vs f hf ko liver gender female hepatocyte specfic ppargamma 16 weeks high fat diet (34 weeks) disease state steatosis (RummaGEO, )

Increased expression (812):
AAMDC, AASDH, ABCC6, ABCD2, ABHD11, ABHD14A, ABHD14B, ABTB1, ACCS, ACP1, ACP3, ACRBP, ACSM1, ACVR2B, ACY1, ACY3, ADGRF1, ADH7, ADSS1, ADTRP, AFG3L2, AFM, AFMID, AFP, AGMAT,
AGO4, AGT, AGXT, AHCY, AHSG, AIG1, AK3, AKAP8, AKAP8L, AKR1D1, ALDH8A1, AMIGO2, AMOTL2, ANAPC11, ANG, ANK2, ANKH, ANKRD16, ANKRD24, ANKRD33B, ANO8, ANPEP, ANXA11, AP4M1, AP4S1,
APBA3, APOC1, APOC3, APOF, APOH, APOM, APTX, ARAP1, ARF5, ARFGAP2, ARFRP1, ARRDC4, ASB18, ASGR2, ASL, ASPA, ASPDH, ATG4D, ATP23, ATP5F1E, ATP5IF1, ATP5MC1, ATP5MF, ATP5PD, ATP6V0D2,
ATRAID, AUH, AUP1, AVPR1A, AZIN2, B4GAT1, BANP, BBS1, BCAS2, BCAT2, BDH2, BHMT2, BLM, BLVRA, BMP3, BNIP3, BPHL, BRCA2, BRD3, BRI3, BUD23, BZW2, C10orf62, C12orf43, C14orf93,
C4orf33, C5orf63, C8G, C8orf74, C8orf88, C9orf78, CA5A, CABLES1, CABLES2, CAMK2N1, CANT1, CAPRIN2, CASP7, CBX1, CBX3, CBX7, CCDC107, CCDC159, CCDC163, CCDC59, CCDC61, CCNK, CCNL2, CCS, CD47,
CDC37L1, CDH19, CDHR5, CDX4, CENPX, CEP15, CEP250, CEP68, CEP89, CFAP96, CHCHD7, CHIC1, CHRM1, CHRNE, CIART, CLASRP, CLCN2, CLDN3, CLK1, CLK4, CMBL, CMC1, CMTM8, CNOT12, CNOT8,
CNPPD1, CNPY2, CNST, CNTROB, COL20A1, COMMD5, COX17, CPSF4L, CRADD, CRB3, CRCP, CREB3L3, CRHR2, CRYM, CSMD3, CSTF2T, CSTPP1, CTSF, CTSH, CUTC, CUX2, CWF19L1, CXCL12, CXXC1, CYB561A3,
CYP17A1, CYP20A1, CYP4X1, CYP7A1, DALRD3, DAZAP1, DBP, DCLK3, DCLRE1A, DCP1B, DCT, DCTPP1, DCXR, DDO, DDX17, DDX47, DGAT2, DGKA, DHFR, DHRS3, DHX16, DISP1, DISP2, DLGAP1, DMAC2,
DMRT2, DMRTA1, DMWD, DNAJC7, DPYS, DQX1, DUSP12, EBP, ECHDC3, EEF1D, EEF2, EEF2K, EIF2A, EIF2S3, EIF3D, EIF3F, EIF4B, EIF4E3, ELAC1, ELL3, ELOF1, EMG1, EML2, EMP2, ENDOG,
ENHO, ESR1, ESRP2, ETFB, ETFRF1, EWSR1, F10, F7, FAH, FAM117A, FAM120B, FAM161A, FAM193B, FAM234B, FASTK, FBL, FBXL12, FBXL4, FETUB, FGF1, FGFR3, FGL1, FMO1, FMO2, FN3K,
FNDC11, FRAS1, FUS, FXYD1, GAMT, GANC, GAS1, GATD3, GC, GCAT, GCHFR, GEMIN2, GIGYF1, GKAP1, GLI4, GLRX3, GLS2, GLTPD2, GNMT, GPR137C, GPR155, GPR17, GPRASP2, GPS2, GPT,
GRAMD1C, GRID1, GRIK5, GRIPAP1, GRK4, GRTP1, GSAP, GSDMD, GSTO1, GTF3C2, GTPBP3, GZF1, H1-0, H2AZ2, HABP2, HAGH, HAO2, HDDC3, HEBP1, HEXB, HGFAC, HINT2, HLF, HMCN2, HMGB1,
HNRNPA1, HNRNPD, HNRNPDL, HNRNPH3, HNRNPR, HOMER2, HPD, HPGD, HRC, HSD11B1, HSD17B6, HSPE1, IAH1, IDH3B, IDO2, IFNAR2, IFT27, IGFALS, IGFBP2, IGFBP4, IGSF21, IKBKB, IL11RA, IL6R, ILKAP,
IMPA1, IMPDH2, INCA1, INF2, INHBA, INMT, IP6K1, IPO8, IRF3, IRX2, ITIH1, ITIH2, ITPR2, IVD, IYD, IZUMO4, JMJD6, JOSD2, KALRN, KCND3, KCNK10, KCNK5, KCNN1, KDM6A, KIFC2,
KIZ, KLF1, KLF15, KLHL26, KLKB1, KNG1, KXD1, LCAT, LDLRAD3, LENG8, LGALS4, LIFR, LIMD2, LIMK2, LIN7A, LLPH, LMBR1L, LRFN4, LRRC45, LRTM1, LSM6, LSR, LUC7L2, MACO1, MACROD1,
MAGIX, MAN2B2, MAP2K3, MAP2K6, MAP6, MAPRE2, MASP2, MAST3, MBL2, MCFD2, MDM4, MED4, METAP1D, METRN, METTL17, MFSD1, MIIP, MKRN2, MLYCD, MMAA, MMP19, MOB3C, MPC2, MPG, MPV17L,
MRGBP, MROH2A, MRPL14, MRPL15, MRPL24, MRPL3, MRPL51, MRPL52, MRPL9, MRPS35, MRPS5, MRPS9, MRS2, MSANTD2, MSH5, MSMP, MSRB1, MTARC2, MTCH1, MTFP1, MTHFS, MTNR1B, MTRES1, MTSS1, MYG1,
MYLK, MYO19, N4BP2L1, NAA10, NAA60, NAGA, NAGLU, NAPRT, NAT9, NAXD, NDFIP1, NDRG2, NDUFA3, NDUFA6, NDUFA7, NDUFB10, NDUFB11, NDUFB7, NDUFB8, NDUFC2, NEB, NEURL4, NGEF, NINJ1, NIPAL1,
NISCH, NIT2, NLRP6, NME3, NMI, NMNAT3, NMRK1, NNMT, NONO, NOP53, NOPCHAP1, NOTUM, NPM3, NR1H2, NR1H3, NR1I3, NRN1, NSA2, NSMCE4A, NTAN1, NTRK2, NTRK3, NUDT16, NUDT16L1, NUDT21,
NUP85, OAF, OGFOD2, OGFR, OR12D3, OSBPL5, OSGEP, OXA1L, P2RX3, PAF1, PAH, PAIP2B, PAN2, PAN3, PAPSS2, PARP10, PARP6, PCBD1, PCBP2, PCID2, PCSK4, PDE4C, PDE6C, PDE6H, PDK2,
PECR, PELI3, PEMT, PER1, PER3, PEX6, PFDN2, PFDN5, PFDN6, PGPEP1L, PHB2, PHETA1, PHKG2, PHYHD1, PIH1D1, PIM3, PIPOX, PITPNC1, PITPNM2, PLA1A, PLAAT3, PLG, PLPPR2, PNN, PNP,
PON1, POP5, POR, PORCN, POU2AF2, PPDPF, PPOX, PPP1R11, PPP4R4, PRDX4, PRELID2, PRKAB1, PRKAG2, PRKD3, PRLR, PROC, PRODH, PRODH2, PROM1, PROZ, PRPF40B, PRR14, PSEN2, PSMB10, PSME2,
PTK6, PTS, PURG, PWWP3A, PXMP2, QPCT, RAB3A, RAC3, RAD9B, RANBP3L, RAPGEFL1, RASL11B, RASSF7, RBM39, RBM5, RFNG, RGL2, RGL3, RGS12, RHOBTB1, RIDA, RING1, RNASE4, RNASET2, RNF167,
RNF169, RNF225, RNF5, RNPC3, RORC, RP9, RPAIN, RPL15, RPL26, RPL27A, RPL28, RPL3, RPL30, RPL34, RPL36, RPL7, RPL7A, RPL8, RPS17, RPS18, RPS2, RPS20, RPS25, RPS26, RPS28,
RPS5, RSL24D1, RTL1, RUSC2, RXFP3, S100A13, S1PR1, S1PR5, SAFB2, SALL1, SARDH, SART1, SCARF1, SCLY, SCNN1A, SCRN2, SDC2, SEMA4A, SEMA4G, SEPSECS, SERPINA6, SERPINC1, SERPIND1, SERPINF1, SERPINF2,
SETBP1, SETD4, SETDB1, SF3B2, SFPQ, SGPP2, SH2B1, SHF, SHMT1, SHMT2, SHROOM1, SIGIRR, SIRT2, SIRT7, SLC12A7, SLC12A9, SLC15A4, SLC16A12, SLC17A3, SLC25A11, SLC26A1, SLC27A1, SLC27A5, SLC29A1, SLC2A9,
SLC33A2, SLC35A1, SLC37A4, SLC38A3, SLC38A6, SLC39A2, SLC43A1, SLC4A9, SLC7A6OS, SLCO2A1, SLCO4A1, SLCO4C1, SMARCD2, SMNDC1, SMOC1, SNED1, SNRNP27, SNRNP70, SOD1, SORBS3, SORD, SOX7, SP4, SPATA2L, SPATA6L,
SPNS2, SPOUT1, SPTB, SQOR, SRD5A2, SRSF2, SRSF5, SRSF7, SSBP3, STARD10, STK11, STK25, STK4, STYX, SULT1A1, SULT1B1, SUPT20H, SURF1, SURF2, SWI5, SYNGR2, SYTL1, TAF1D, TAF8, TAFA2,
TAP2, TATDN3, TBC1D10A, TBC1D30, TCEA3, TCF24, TCN2, TEAD3, TEF, TENT5A, TENT5C, TERT, TFAP2B, TFCP2, TGFBR3L, TGM1, TIAL1, TIMCC, TINAGL1, TIPE3, TK1, TK2, TLE2, TLE5, TLX2,
TM6SF2, TMEM179B, TMEM218, TMEM25, TMEM256, TMEM278, TMEM53, TMEM60, TMEM63A, TMEM86B, TMEM9, TMEM94, TNIK, TNNC1, TNRC6A, TOMM40L, TOMM5, TP53BP1, TRAFD1, TRIM24, TRIM26, TRIM28, TRMT1, TRMT1L, TRPT1,
TSC22D3, TSLIG3C, TSPEAR, TST, TTC36, TUBGCP3, TXN2, TXNDC16, UBE2R2, UCK2, UMPS, UNC79, UPB1, UPF3B, UPP2, URAD, UROC1, USF1, USF2, USP2, USPL1, VDAC1, VEGFA, VKORC1, VPS28,
VPS52, VPS72, VTN, WBP11, WDR4, WDR5, WFIKKN2, XYLT2, YBX1, YBX3, YEATS4, YIF1A, YPEL3, ZAP70, ZBTB45, ZBTB48, ZBTB5, ZC3H11A, ZCCHC24, ZFAND1, ZFAND2B, ZG16, ZKSCAN7, ZMAT1, ZNF276,
ZNF280D, ZNF292, ZNF385B, ZNF395, ZNF397, ZNF444, ZNF496, ZNF524, ZNF579, ZNF629, ZRANB1, ZSCAN26

Decreased expression (1340):
SRXN1, ATR, BET1, PRR14L, A4GNT, GABRB3, UBE2D2, PHKB, PALLD, CEP350, DENND4C, ZNF652, C4orf46, MEP1B, VEZF1, TBC1D25, DDB1, GSR, GPD2, MTHFD1L, AOX1, STRADB, TLE3, SELENOT, LYPLAL1,
CYFIP1, TUSC3, KIF5B, CCSER2, TIMM22, ATP6AP2, STOM, ENTPD7, DESI2, CTSD, NEDD4L, CCDC71L, WWTR1, FBXW9, CPT1B, TAB3, SAV1, DPH6, APOB, TBC1D8B, BLTP1, GNA13, PARP3, TMED7, E2F3,
RALA, ATF6, ASB4, AREG, RELL1, NIPA2, CEP192, AP2A1, PAIP1, GOLGA4, PRMT2IP, SCFD1, PRPF19, NAP1L1, FKBP1A, ADAM9, ZC3H12C, ETFBKMT, CBLN3, STIL, EIPR1, PHF20L1, FAM199X, NET1, PHC2,
UBR3, EML4, SLC44A3, GAS2L3, CIDEC, GOLM2, ZW10, WNK1, GUK1, TTLL12, KDM4A, CREB3L1, FLYWCH1, TOPBP1, PSAP, EIF4E, CTR9, GDE1, MAN1A2, BTAF1, TNS1, CDIPT, NGLY1, ITGAV, SLC35E1,
SLC39A9, AQP7, LZTR1, ATOX1, DYNLL2, MEGF8, ZNF655, BPTF, GARS1, TLCD4, USP48, LENG9, RNF181, PRDX5, CAPN2, P2RX2, PSMB5, PSMD13, MMP13, AKAP9, COL1A2, PXK, OLIG1, TMED9, C6orf120,
PARD6B, PHOSPHO1, ARCN1, MTPN, CCDC186, MAS1, API5, POLR2A, AKIRIN1, ZYG11B, PNO1, ZNF280B, SPG21, MAST2, RAD23B, SLC38A10, PPP4R1, CASTOR2, HSD17B12, NRXN3, ANKHD1, PKN2, GAPDH, RNF144B, MGAT2,
PGK1, PRKDC, PEX5, ARSA, GNL3L, DSPP, GSPT1, PDCD6IP, COPG1, UNC5B, GPRC5B, C6, PARVA, SMARCA4, CEP76, TMEM64, DOCK1, CHMP4B, OSBP, TBCE, UAP1L1, SESTD1, SLC9A6, ADAMTS4, MICU2,
UNC119, DNAJC5, TALDO1, ATL3, NVL, SEMA6B, ATXN10, CCDC149, MDFIC, GPS1, PGAP6, SNRPN, CLTB, PLSCR4, SERPINA7, ZFAND2A, AKAP10, GPAT4, FEV, TSPO, PLEKHF2, PLAA, MAD2L1BP, TMED4, NEK6,
TRAPPC10, TMEM140, ABCE1, GUSB, MRTFB, ITPR1, PRPSAP1, CDH16, DCK, ARAP2, HIF1A, RANBP2, TTC39A, STT3B, TM9SF3, CYP2F1, SSTR2, PDPR, SP3, HAUS8, EDA2R, AQR, PCNX3, PRPF4, EXPH5,
RC3H1, RARRES1, SCAMP1, ABCG2, KIF13B, ZNF367, KIFC3, RPP25, DNAJC3, BLTP3A, ABCC3, NALF2, CAB39, AP1B1, KAT6A, IKBKG, MMGT1, CFAP54, ADAMTS12, CDH9, ARHGAP18, SPATS2, CPNE3, ADCY6, LDHD,
EXOC4, SRPRB, KLF6, GFM1, HEATR5A, PPIP5K2, DNAJC13, AFF1, EFR3A, ANKFY1, COX18, KLHL27, LRRC58, GAREM1, ARF3, ANK3, EIF6, SIAE, TMED3, FAABTP, NCBP1, ANXA7, SLC9D1, CALU, ZSWIM1,
GPNMB, IQSEC1, GBF1, PLIN2, LMBRD2, SUMO3, ROCK2, STRN, CPEB3, GLDC, SPTBN1, SPAG9, CLTC, NRXN1, PCGF2, PHF3, SLC25A17, CCNYL1, SCAMP5, NFKBIB, TMEM178A, TPRG1L, FOXL1, AGO2, DSG3,
SDR39U1, LYSMD3, POSTN, ZWILCH, PRKX, CSTB, SLMAP, SGCG, ZNF106, EMILIN1, TMEM141, KYNU, MED24, MLST8, SLC35E3, NDFIP2, PRUNE1, AFG1L, SUCO, PDE12, ENTPD1, PHLDB1, TEX2, SHTN1, GSK3B,
FCSK, FKBP7, TMIGD1, PDLIM2, SGTB, KPNA3, C5orf24, LRRC39, ALS2CL, UHMK1, MFAP3L, GAK, OMD, IBA57, GPRIN3, PTCH2, VRK3, MRAP, TSR1, CTSE, BOD1L1, PFKFB1, SCP2, KPNA1, YWHAZ,
UNC13B, PALS2, MYH9, MARCHF8, C1QTNF5, ABCA1, MCTP2, CMTM4, MAN2A2, LNX2, DBF4, HERC2, STAT5A, FOSL2, AAK1, VIRMA, DLST, MTMR1, UBXN4, MOB1B, SRD5A3, DENND4A, IPO9, ATP11B, SLC30A7,
PSME3, DAB2IP, ATG7, PDE2A, CSNK1D, PGD, TGM2, CSAD, RBPMS, UGDH, VMA21, RABEP1, ADO, SECISBP2L, IPO7, PTPN21, ALDOB, PGGT1B, MBNL2, CD2AP, TRIP4, SLC6A4, VPS35, ACTR1B, SGPP1,
GTF2IRD1, FBXO40, DHRS7B, FEM1C, PIK3C2A, SUCLG2, SEPTIN9, LRRC59, FNBP1L, USP10, GNAT2, BMAL1, DIAPH1, FRMD6, DDX21, CRNKL1, SYNM, MTDH, RER1, SLC30A9, LPIN2, MAL2, BTBD7, RAB6A, LEMD3,
CPEB2, ETS2, KPNA4, HDC, KIF22, SNAP23, MSANTD4, NARS2, SLC35F5, MEMO1, TRRAP, SNX4, CCDC93, GBE1, VPS37C, TUBB4B, CCDC152, TCEAL8, SPON2, CCNG1, NAPG, BOP1, RHBDD1, KPNA2, DST,
ERO1B, WARS1, GAN, DUSP10, C2orf69, NUS1, MIMS1, OSBPL8, CAPN1, ABHD4, KDM5A, NCOA1, FLNB, MAP3K1, MORF4L2, KCTD15, STX3, KBTBD11, IGF2R, PDGFC, SENP5, CLIC4, ANKRD17, GPR39, CTNNB1,
CEP170, C1GALT1, ENTPD5, CMAS, TRIP11, ARHGAP11A, CAPN7, TPM1, MCM3, TPMT, SEC22B, MLEC, DHX37, MVP, DHX29, ARL8A, MAPT, PAPSS1, TAB2, F2R, TSC22D1, CFAP418, CDC42EP5, OLR1, ELOVL7,
YPEL2, CUL1, NLRP12, CUL2, FEN1, SPATA31F1, CNTNAP1, TUBG1, BLCAP, CLEC7A, GPC1, SEC13, IFNGR2, PAQR7, JAG1, ATP9B, LMTK2, ARSB, PSMC4, CEMIP2, MAP7D1, CCN2, CLBA1, C19orf33, VAPB,
ZMAT3, APLP2, FAM114A1, SMAD3, MAGED2, H6PD, FBXW11, SEC24D, MANBA, DMXL1, MAPK1IP1L, STRBP, EXOC6B, CYP7B1, UFM1, ASPH, DAG1, FBXO41, SERPINA12, RALGAPB, NAA30, PMEPA1, CMPK1, IRAK1, PDS5A,
RND2, NUDT18, RNF125, ZNF628, VPS13D, EDEM3, DUSP8, GLG1, ACTR2, TMEM135, GPRASP3, TLN2, EIF2AK3, MYO1C, PAPOLA, DUSP3, PARG, ARPP19, CXADR, PIP4K2C, SEC31A, SLC18A1, AFF4, TSPYL5, RPTOR,
IBTK, KPNA6, CGREF1, SELENOF, FSTL1, LETM1, MPP1, NUP98, CLASP1, MAB21L3, GSS, PNKD, RIPOR1, SMCR8, SLC12A3, SNX7, SEPTIN11, FBF1, DNAAF9, PYROXD2, PHOSPHO2, HERC1, DDHD2, CUX1, MED14,
SH3BGRL2, KMT5A, TREH, LARGE1, YWHAB, ERGIC1, OCSTAMP, MMP28, DDIAS, ZBTB21, TMEM248, RAB21, ANXA2, LAMP1, MAGEE1, TNPO2, AHCYL2, EXOC2, DUS1L, RRAGC, GMFB, USO1, TRIM32, UBXN2A, KRT28,
ITFG1, RAD54L2, FAM131C, ZZZ3, KDSR, ANKRD50, USP34, TMEM263, RHOD, RFXAP, C8orf76, TMEM131, UBTD1, HSPBAP1, ABCB10, COL12A1, C2CD3, RAB35, RUFY4, MAP3K7, JUND, NCOA4, RNF44, SEC23IP, DPP8,
SNAP29, ANKIB1, DYNC1LI2, PTPN23, CCDC120, SLC41A2, EVI5, BMPR2, SLC25A10, LIMD1, MCUR1, STXBP3, NOL3, GNGT1, AP2B1, COL8A1, DCST2, TAOK1, MGST1, IL22RA1, DHRS9, ZFHX2, SH3PXD2A, TMEM65, PPP2CA,
MORC4, SPP1, LMNA, MINDY3, WASHC5, SLC36A4, VPS41, TESK1, PEA15, SAMD4A, KIAA1191, ADGRV1, CDC27, RBM24, PITPNA, UBQLN2, IMPACT, HSPA13, UBA6, CALM1, RB1, METTL15, SAE1, DAGLB, LMBRD1,
PTGES, CLIP2, DNAH8, GPR25, NARS1, CSTF2, TTC3, ENPP2, CNNM2, APOA4, FITM2, PFKFB3, DENND2B, UBE2F, PSMD2, TRIM29, MTOR, XIAP, OCIAD2, PGP, TP53INP2, THRSP, SLC17A5, GNA11, TBC1D12,
WDR7, TUBB2A, PGM3, RCC2, GPATCH2L, PLIN5, MTMR10, PTP4A2, HK2, LGALSL, SLC27A4, DNAJB14, ELOVL3, PLXNA1, ARFIP1, DENND5A, SLC6A8, UGGT1, WNT6, RASSF3, TSPAN10, HDLBP, ZNF385A, CREB3L2, RIC8B,
GNAS, CLSTN3, ATP6V0A2, ZBTB33, RAPGEF6, SLC49A4, MYEF2, DDX19B, SBNO1, YWHAQ, ARHGEF9, EIF4G2, ERC1, PROCA1, SYTL4, EMC8, MOGAT1, KPNB1, SLC18B1, FAM107B, TDRD7, TC2N, CASZ1, ACTN4, CARMIL1,
MARS1, IGSF1, TBC1D24, SPPL2A, NUDT4, TUBB6, CAPNS1, DNASE2B, HEYL, NUCKS1, BMP2K, LCE6A, UBE2G2, RAB34, ACBD3, PSMD7, GALNT10, ANXA4, ETNK1, GABARAPL2, SLC10A3, ATG16L2, TRIM44, KLHDC10, ABHD17B,
FEZ2, SNX13, COA5, DIPK2A, SEC24C, CORO1C, TRMT9B, SHCBP1, SPATA2, SLC39A11, VMP1, TWF1, NEK9, MLF2, LIPA, AACS, SLC24A3, KDM2B, PTPMT1, MAP4K5, ARF6, PEDS1, TULP4, SERINC3, CHM,
NECTIN2, ARFGAP3, XPOT, RHBDF1, WASHC4, CHD1L, DMXL2, ETF1, SLC25A33, CILK1, EIF4G3, LASP1, MARK4, GPT2, NABP2, GPX4, REXO2, SPTAN1, PCYT1A, ZNF423, LACC1, CHPT1, NUDCD2, DZIP1L, TMEM167A,
OLFM3, ID2, SHC1, UBD, DPY19L3, MAD2L2, NLN, LGALS1, TTC39C, VCL, ST3GAL3, UBE2K, PARPBP, PLOD1, LY6D, SH3D19, PI4KA, ECT2, TP53INP1, REEP3, CD81, COX19, STK38L, GAL3ST1, SLC30A4,
SCYL1, PPP2R2A, ZBTB47, ANKRD40, GALNT1, RRAGA, PROS1, PLCB1, ARHGEF12, USP9X, CAPRIN1, MAN2A1, GPAM, LGALS3BP, OSBPL11, AKR1A1, PNPLA2, CAST, WDFY3, SAR1A, NSF, CA3, CHRM3, TEDC1, RHOU,
PON2, NCK1, DYNC1H1, GOLGA3, MYO9B, ERBIN, PSMD14, FKRP, JPT2, CYP21A2, DENND1B, ERCC3, PMPCA, ATG13, TJP1, UCP3, PITX3, SMAP1, TBCD, TBCK, MCM2, TNC, MMP12, MPDU1, ATP9A,
ANKRD40CL, NATD1, TMCC3, COL5A3, ZBTB41, EFTUD2, SRD5A1, LAMB3, ATG4A, JUN, FANCM, RAB4A, MTMR9, SSR3, CAD, PPP2R1B, MTMR4, C18orf54, AP3M1, MROH1, ADAMTS1, TOR1AIP1, MICU1, PRDX3, CBR3,
IDE, MCAM, PPM1F, COQ7, ZBTB35, NSD2, PCYOX1, SYNJ2, PPP6R3, TRIM2, AEBP2, H3C13, MB21D2, RALBP1, RTN3, GCLC, RNF19A, NOL8, ANKRD52, PAFAH1B2, NANS, HIP1R, FNDC3B, TMED5, POLE4,
MYH10, TGFBRAP1, SPEN, CACUL1, CCDC122, EMP1, RAPGEF2, GFPT1, SCNN1G, DHX9, NNT, LEO1, GMCL1, LCORL, TANC2, SEC16A, PTPN11, CDC34, DDX41, DHX32, MAP2K1, COMTD1, PLIN4, LAD1, ABCA5,
CHORDC1, GALK1, CIDEA, PPP2R5B, LIMK1, LRRC28, CDC42, SERINC2, CLINT1, CLDN2, MCTS2, MTNR1A, YTHDC2, BZW1, ACTC1, NOL10, ZMIZ1, SSR1, TMEM120A, PLEC, UBE3C, DLK2, ESD, PRKAR2A, SHROOM2,
EPHB2, REST, TPR, NPLOC4, PARD3B, COL3A1, MED13, ABLIM3, ACOX3, CHMP2B, LARP4, ACAA1, S1PR2, PPP1R2, BTC, SORBS2, SMPD3, THOC5, ABHD15, SORBS1, LHX6, ZFR, IVNS1ABP, YWHAH, PC,
ATP6V1A, SMURF1, FAM222B, ATP7B, HPRT1, KIAA0232, S100A11, AP1G1, LITAF, ISCU, RPS6KA1, RAB1A, DZIP3, VCPKMT, ENTPD2, MEGF9, STEAP4, SRPK1, GALE, MICAL2, VKORC1L1, SLC12A4, AGXT2, GOSR2, VPS13B,
INSIG2, PALM2AKAP2, QRSL1, STYK1, TACO1, YWHAG, ACOX1, SLC35B1, UXS1, SEC23A, ATM, NEDD4, FADS3, VPS36, PGAM1, PDE4D, CDKN1A, PIGQ, LYVE1, RANGAP1, SEPTIN7, MAPKAPK2, DERL1, REEP4, ARMH3,
SUSD6, NPAT, KIF1B, CRYZ, TNFRSF19, GLYCTK, PIK3R3, TIGAR, LINC02560, SSH1, ZFYVE16, TMEM168, SYPL1, TAGLN, IMMT, SPTLC1, ZNF445, CHAF1A, OGDH, C9orf72, TMEM71, FAT1, ITGB1, TECPR2, B4GALT7,
AREL1, PRRC2B, LUZP1, CCR1, TRAPPC8, TBC1D31, VCPIP1, FYB2, MPI, KLF3, MAPRE3, COL4A1, ASCC3, RNF11, LIG4, BTG3, CTNNA1, ORAI3, NPC1L1, LMTK1, RND3, HIRA, FMO5, FLOT1, STK24,
SKIC3, APOC2, SMOX, CPNE8, TMC7, TGFBR2, UNC119B, SPG7, FAM120C, NRDC, TBC1D14, MAPKAP1, ADAM10, PAWR, EAF1, ARF4, KLHL11, C11orf86, KRT18, S100A10, NACC1, MELTF, TRAF3, AP3S1, GAS2L1,
CLCN3, GNAQ, LEPROTL1, ATP13A3, NCAPG2, CALD1, MAPDA, KIF16B, COL4A2, THEMIS, ANAPC1, ICMT, CNOT11, BTG2, TRAK2, HR, DUSP4, FITM1, EPS8L2, IARS2, ARL4A, ACSL4, RAP1GDS1, WASHC2C, DTX4,
AGFG1, MTM1, RLIM, RTN4RL1, SEC23B, MIDEAS, MAPRE1, KIDINS220, TAX1BP1, MTMR6, DDX1, TBC1D20, UTRN, FBXO45, OSBPL3, HAO1, EPHX1, OTUD7B, TTI1, ZNF704, CPXM1, TACC2, SPACA6, PIK3AP1, SLC35F2,
ARHGEF5, KDM2A, MSRA, SDCBP2, JMY, APPL1, BPNT1, ENC1, PRKAA2, XPNPEP2, EXOC5, BOK, TNFAIP1, PAFAH1B1, SHISA6, DNAJC10, VPS18, CD151, NUDT7, ALAS2, UPRT, GPR161, USP24, EIF3B, HSD17B4,
KIF21A, MTMR2, ZMPSTE24, TNPO1, OST4, COPA, SMIM14, WIPI1, ARL6IP1, CFD, NCKAP1, MYO10, KCTD17, SNTB1, MRPL16, ATP2A2, ZNF507, TJP2, OPN3, ERMP1, AP2A2, TRIP12, SCARA5, PNLDC1, PLK2,
NEK2, HUWE1, SERP1, BIRC6, HIPK2, TMEM243, NUP153, HSPB1, SLC11A2, DYNLT3, SPRYD3, MYO6, SLC15A5, SLC16A1, SNX27, PDZD8, ESCO2, NBEAL1, HNMT, CLOCK, E2F1, IGSF11, ABHD5, DYNC1I2, VPS13C,
DPY19L1, NR2C2, SQSTM1, RABGAP1, CTSK, STEEP1, KLHL8, NPNT, MDM2, MAP4K4, SPECC1L, PDPK1, KCNJ8, UBAP1, ANKRD11, CRYBG1, TNFRSF12A, CAPZA2, MAP1LC3A, TTPAL, PLEKHA1, ZSWIM5, GHITM, ABL2, DENND6A,
PSMD8, LRBA, SOCS7, NR4A2, NAPEPLD, ANXA5, KRT8, XPO7, PJA2, PLA2G6, ARF1, SPTLC2, PUM2, TMEM43, UPP1

Study: GSE200352
Link: https://rummageo.com/term-search?q=GSE200352
